Gene list: CPC010 PC3 24H-BRD-A18725729-10.0
Species: Homo sapiens
Database: Enrichr library LINCS L1000 Chem Pert
Set type: genes differentially expressed after treatment with a drug or compound
Resource: https://clue.io/

Up-regulated or higher (21):
ITGA2B, ADCY2, ZNF839, PPP2R5D, ZPBP, SRCAP, ZNF84, GNL3L, ITGB2, ZNRF4, IFNA2, PIN1P1, PHKB, PTK2B, KCTD14, BTF3, CYP2A7, ZNHIT1, ZP2, ZNF93, ZRSR2

Down-regulated or lower (9):
- AAK1 (AP2 associated kinase 1)
- CREB1 (cAMP responsive element binding protein 1)
- DAG1 (dystroglycan 1)
- DNTTIP2 (deoxynucleotidyltransferase terminal interacting protein 2)
- EIF4B (eukaryotic translation initiation factor 4B)
- MYCBP2 (MYC binding protein 2)
- NTRK2 (neurotrophic receptor tyrosine kinase 2)
- PRDX6 (peroxiredoxin 6)
- SHC1 (SHC adaptor protein 1)
